Organism: Rattus norvegicus
Source: Enrichr library DrugMatrix
Set type: genes differentially expressed in rat or human cells and tissues after a compound
Resource: https://ntp.niehs.nih.gov/drugmatrix/

Up-regulated or higher (348):
Dgkg, Ndufv2, Rack1, Septin9, Hnrnpm, Plau, Ddit4l, Acy1, Nrep, Gpr21, Cwc27, Plat, Clcnka, Clcn1, Ndufs2, Snrpb, Vapb, Tfrc, Tst, Cib1, Dlat, Nt5e, Pdpk1, Mpc1, Haao,
Isyna1, Furin, Fbh1, Snw1, Txnip, Arf4, Slc22a1, Depp1, Txn1, Apcs, Glyatl2, Rnf10, Crocc, Pon2, Adora3, Gnb1, Retsat, Kank1, Ppp2cb, Espn, Pttg1ip, Hao2, Sptbn1, Rps8, Rpsa,
Mal2, Fbxl14, Plpp2, Echdc2, Kifc1, Rps15, Acsl4, Atp6v1a, Ndrg1, Cyb5a, Lyl1, Slc3a1, Ankrd13c, Spcs3, Vdr, Sostdc1, Calm3, Prlr, Hnmt, Mtmr10, Anp32e, Shank3, Fads1, Sod2, Inmt,
Eif4e, Ranbp1, Dab2ip, Stt3b, Acss2, Atp2b1, Sec11a, Gclm, Id3, Smtnl2, Nfe2l2, Tfam, Nnt, Maf, Pkig, Fat1, Apoo, Manba, Ehd4, UGT1A6, Hspa5, Dpp4, Prkar2a, Pgk1, Adi1,
Dync1i2, Pcca, Uqcrc2, Sdhb, Trim27, Pllp, Wbp1l, Dio1, Gclc, Rpl6, Pnrc1, Pan3, Rps6, Skap2, Chmp5, Defb1, Gstt3, Clta, Ces1e, Slc25a10, H1f0, Col4a1, Tmpo, Adss2, Thada,
Ltn1, Ptcd3, Cd63, L1cam, Mif, Acly, Ip6k1, Glb1, Slc25a4, Ccna2, Wsb2, Acadm, Zfx, Lig1, Tgm2, Usp14, Psat1, Rtl8a, Arhgap11a, Stk38, Btg2, Egln1, Pebp1, Dpp7, Atp1b1,
Abcb6, Dao, Bmpr1a, Calm2, Usp40, Med20, Stk10, Cyb5b, Med25, Glmp, Tpm4, Sc5d, Cd99l2, Ece1, Rbp1, Lsm14a, Abhd17c, Atp5f1c, Cdkn2c, Pnp, Dennd5a, Ei24, Epcam, Pdia3, Eln,
Galnt2, Slc25a3, Zfp36l1, Fzd5, Rfk, Cox5a, St3gal3, Cdh1, Prelid1, Hadh, Acsl3, Taf11, Ldha, Rpl39, G6pc1, Ppp1r1a, Rab11b, Ndufa10l1, Psmd2, Hmga2, Tceal9, Psmd11, Marchf6, Hmgn1, Tnfsf13,
Serp1, Mrps33, Atp6ap2, Pitpnb, Lyplal1, Aadat, Egf, Dmgdh, Ldhal1, Tcp1, Gpat4, Ybx3, Smndc1, Bzw1, Tubb4b, Rab11a, Aspa, Pcbp1, Rps11, Ctsl, Srsf5, Lrpprc, Odc1, Bmal1, Ibsp,
Bckdhb, Fem1b, Rrp1, Apobec1, Prps1, Dusp7, Bsg, Spp2, Klk1b3, Pacc1, Cops2, Maged2, Glod5, Afg3l2, Ubr7, Vdac2, Minpp1, Rnpep, Tpcn1, Nid2, Hspa4, Actr10, Stmn1, Plcg1, Rpl10,
Tagln2, Zeb1, LOC690109, Mrpl43, Ankrd10, Cdk19, Cenpt, Alas2, Map3k12, Cbx7, Atp5mc1, Dst, Umod, Churc1, Hmgb2, Ica1, Ube2l3, Tubb5, Rab29, Rrm1, Dnaaf9, Lrpap1, Col4a5, Plpbp, Utrn,
Nsmaf, Dhrs11, Bkgd, Rheb, Plod2, Rbbp7, Pgam1, Igfbp5, Emc10, Agrn, Acp2, Tbc1d14, Swi5, Nudt4, Mgat3, Sdcbp, Ephx2, Sumo3, Ezr, Pi4ka, Slc39a8, Etnk1, Mrfap1, Ivns1abp, Mogs,
Uhrf2, Park7, Nr2f6, Pmm2, Fam91a1, Sppl2a, Flna, Trim35, Spp1, Hnrnpk, Creld2, Cela1, Hbs1l, Tgoln2, Tspan3, Prph, Cops9, Hsd11b2, Ptpn6, Esd, Stmp1, Pts, Nlgn2, P4hb, Wdr45,
Fth1, Cstb, Adam10, Pyroxd2, Cxxc5, Tmcc2, Mtarc2, Dusp3, Cbs, Haus4, Pofut2, Prc1, Cox7b, Aifm1, Cx3cl1, Stat3, Rb1, Gfm1, Uso1, Atrnl1, Immt, Hspe1, Ubl3

Down-regulated or lower (252):
Abhd14b, Acaa1b, Acaa2, Acadl, Acadvl, Acat1, Acsm2, Acta2, Agxt2, Ak3, Akr1a1, Akr7a3, Aldh6a1, Anpep, Anxa1, Apoe, Atp5f1d, Atp5mc2, Atp5mc3, Atp5mf, Atp5pb, Atp5po, Atp6v0b, Atp6v0e2, Atp6v1c1,
Atp6v1f, Baat, Banf1, Bdh2, Bnip3l, Bri3, Btf3, C18h18orf32, C1qbp, Calb1, Capn15, Ccl6, Cd74, Cdo1, Cfl1, Cisd1, Cltrn, Cmbl, Cndp1, Coa5, Cox19, Cox7a2l, Creld1, Crtap, Ctdsp1,
Ctsh, Cul3, Cuta, Cyp4a8, Dcn, Ddx24, Decr1, Dnaja2, Dph3, Eci3, Eef1b2, Eif3g, Eif3h, Eif4a1, Elovl1, Emc3, Enpep, Eps8, Exosc5, Fads3, Fam20c, Fbxo9, Fmo1, G0s2, Gadd45gip1,
Galm, Galnt11, Gamt, Gc, Ggh, Ghdc, Gpx3, Grhpr, Grpel1, Gsr, Gsta2, Gsta3, Gstp1, Gucy1b2, Guk1, Hacl1, Hadhb, Hcfc1r1, Hmgb1, Hrg, Hsbp1, Iah1, Idh3g, Igfbp3, Inhbe,
Jtb, Kdelr1, Khk, Kiaa1191, Klf9, Kmt2b, Krt7, Lamp1, Larp4b, Ldhb, Ldhd, Lgals8, LOC103690178, LOC302085, Lrp2, Ltbp4, Luc7l2, Lypla1, Macrod1, Mccc1, Mdh2, Mgp, Mmp11, Mmp9, Mpp1,
Mrpl15, Mrpl17, Mrpl30, Mrpl9, Mrps14, Mrps31, Mrps35, Mrps5, Msrb1, Myh9, Nap1l1, Nat8f3, Naxe, Ndufa3, Ndufa5, Ndufb10, Ndufb7, Ndufs7, Nherf1, Nit1, Nit2, Nme2, Nme3, Nop53, Npc2,
Nr1h3, Osgin1, Oxa1l, Pabir1, Pbld1, Pccb, Pck1, Pdrg1, Pecr, Perp, Pfdn1, Pfdn5, Phb2, Plac8, Pnpla2, Popdc2, Ppp1cc, Prdx2, Prodh2, Psenen, Psma2, Psma4, Psma5, Psma6, Psmc1,
Psmc2, Psme1, Pxmp4, Rai14, Rarres2, Rdh16, Ren, RGD1561181, Rhoa, Rida, Rnasek, Rpl12, Rpl21, Rpl29, Rpl32, Rpl35a, Rps10, Rps17, Rps19, Rps3a, Rps5, Sar1b, Scnm1, Sdhd, Serping1,
Sert1, Sirt5, Slc22a12, Slc22a18, Slc22a2, Slc4a4, Slc6a18, Slc6a8, Slco1a1, Smco4, Snn, Snx5, Sod1, Son, Spats2, Stard10, Stard7, Sub1, Sult1a1, Sult1c2a, Taldo1, Tbca, Tcea3, Tff3, Timm17a,
Tln1, Tm9sf2, Tmem14c, Tmem254, Tmem50a, Tmem51, Tmt1a, Tns1, Tor1aip1, Tpt1, Trak1, Trappc6a, Tsen34, Ttc1, Ube2b, Ube2z, Upb1, Use1, Usp3, Uxt, Vim, Wbp2, Wdfy1, Xylb, Yme1l1,
Ypel3, Zfp36l2

Gene set: Carboplatin-6 mg/kg in Saline-Rat-Kidney-1d
